CPC013 HA1E 6H-BRD-K74623475-10.0
Homo sapiens, Enrichr library LINCS L1000 Chem Pert

Set type: genes differentially expressed after treatment with a drug or compound
Resource: https://clue.io/

Up-regulated or higher (71):
CDHR1, C2CD5, DTL, EIF4B, ERG28, ETV2, WDR26, PNLIPRP2, CRB1, ADAM10, DSP, AAK1, DENR, DNAJC15, IL16, EFCAB11, APOBEC3A, SMC1A, EPAS1, MRPS2, MSX1, KCNJ12, GABBR2, RETREG2, PPAT,
ANXA2P2, RBM15B, ATXN7L1, ACO2, COL8A2, ADGRB1, CBLL1, JUN, CDK19, ERLIN1, ASMT, ATP8A1, HTR3A, BAHD1, CDH2, ASRGL1, GFPT1, DNAH9, FUBP1, PPP1R17, AGPAT5, CHD3, LRRC15, ADH5, INVS,
CASKIN2, ELK4, NPHP4, PTK2B, TRIM13, CCNC, LOXL1, GRID2, CAPN1, GPER1, TPD52L2, DNTTIP2, ASMTL, TBC1D31, CUL5, CHML, CLEC4A, EBP, ADRA1A, EDA, SNCA

Down-regulated or lower (63):
- ABCA6 (ATP binding cassette subfamily A member 6)
- ABHD2 (abhydrolase domain containing 2, acylglycerol lipase)
- ALPK1 (alpha kinase 1)
- APBB2 (amyloid beta precursor protein binding family B member 2)
- AQP1 (aquaporin 1 (Colton blood group))
- ARHGAP19 (Rho GTPase activating protein 19)
- ARHGAP28 (Rho GTPase activating protein 28)
- ASF1A (anti-silencing function 1A histone chaperone)
- ATP2C1 (ATPase secretory pathway Ca2+ transporting 1)
- ATP5F1D (ATP synthase F1 subunit delta)
- ATRX (ATRX chromatin remodeler)
- ATXN10 (ataxin 10)
- BDH2 (3-hydroxybutyrate dehydrogenase 2)
- BIRC3 (baculoviral IAP repeat containing 3)
- BSPRY (B-box and SPRY domain containing)
- CALM1 (calmodulin 1)
- CARMIL1 (capping protein regulator and myosin 1 linker 1)
- CDK10 (cyclin dependent kinase 10)
- CEP131 (centrosomal protein 131)
- CEP135 (centrosomal protein 135)
- CMAS (cytidine monophosphate N-acetylneuraminic acid synthetase)
- DLEC1 (DLEC1 cilia and flagella associated protein)
- DTNA (dystrobrevin alpha)
- GJB3 (gap junction protein beta 3)
- GJB5 (gap junction protein beta 5)
- GRM2 (glutamate metabotropic receptor 2)
- HADHA (hydroxyacyl-CoA dehydrogenase trifunctional multienzyme complex subunit alpha)
- HAVCR1 (hepatitis A virus cellular receptor 1)
- HLA-DMA (major histocompatibility complex, class II, DM alpha)
- HSPH1 (heat shock protein family H (Hsp110) member 1)
- IGFBP1 (insulin like growth factor binding protein 1)
- IMPDH1 (inosine monophosphate dehydrogenase 1)
- IMPG1 (interphotoreceptor matrix proteoglycan 1)
- ITGB4 (integrin subunit beta 4)
- KNL1 (kinetochore scaffold 1)
- KRT31 (keratin 31)
- LHX2 (LIM homeobox 2)
- LRPAP1 (LDL receptor related protein associated protein 1)
- MCTP1 (multiple C2 and transmembrane domain containing 1)
- MTCL1 (microtubule crosslinking factor 1)
- NALF2 (NALCN channel auxiliary factor 2)
- NPEPL1 (aminopeptidase like 1)
- NR3C1 (nuclear receptor subfamily 3 group C member 1)
- PCLAF (PCNA clamp associated factor)
- PHGDH (phosphoglycerate dehydrogenase)
- PKLR (pyruvate kinase L/R)
- PPP1R14B (protein phosphatase 1 regulatory inhibitor subunit 14B)
- PREPL (prolyl endopeptidase like)
- PRPF18 (pre-mRNA processing factor 18)
- PTPN21 (protein tyrosine phosphatase non-receptor type 21)
- REEP4 (receptor accessory protein 4)
- RNH1 (ribonuclease/angiogenin inhibitor 1)
- RPA1 (replication protein A1)
- RREB1 (ras responsive element binding protein 1)
- RUVBL1 (RuvB like AAA ATPase 1)
- SH3BP5 (SH3 domain binding protein 5)
- SOX11 (SRY-box transcription factor 11)
- SYNRG (synergin gamma)
- TG (thyroglobulin)
- TOX4 (TOX high mobility group box family member 4)
- UBOX5 (U-box domain containing 5)
- WNT7A (Wnt family member 7A)
- ZNF10 (zinc finger protein 10)
